Organism: Homo sapiens
Source: Harmonizome dataset NIBR DRUG-seq U2OS MoA Box Gene Expression Profiles
Set type: drug perturbation
Association: gene-drug perturbation associations by differential expression of gene following drug perturbation
Measurement: gene expression by RNA-seq

Increased expression (8):
- RPS14 (ribosomal protein S14)
- C19orf33 (chromosome 19 open reading frame 33)
- CRYAB (crystallin alpha B)
- SSR4 (signal sequence receptor subunit 4)
- RPL18A (ribosomal protein L18a)
- RPS27 (ribosomal protein S27)
- RPL18 (ribosomal protein L18)
- RPS29 (ribosomal protein S29)

Gene list: AE-38-LX10_0.1uM
Dose=0.1uM, 3-{[(1r,2s)-2-Aminocyclohexyl]amino}-5-(1h-Indol-7-Ylamino)-1,2,4-Triazine-6-Carboxamide, Syk tyrosine kinase inhibitor;selective SYK inhibitor targeting SYK (Novartis, 72202597)
Link: https://pubchem.ncbi.nlm.nih.gov/compound/72202597
